Pentamidine (isethionate)_NCI-H661
Homo sapiens, Harmonizome dataset Tahoe Therapeutics Tahoe 100M Perturbation Atlas

Pentamidine (isethionate) perturbation in NCI-H661 cell line (Tahoe Therapeutics)

Set type: drug perturbation
Association: gene-drug perturbation associations by differential expression of gene following drug perturbation
Measurement: gene expression by RNA-seq

Increased expression (100):
HSP90AB1, IMMP2L, HDAC9, ZNF292, KMT2C, TRPS1, DYRK1A, ADGRL3, RERE, PGAP1, BACH2, PRPF40A, SAMD4A, SEMA3A, SRP54, EVI5, RALGAPA1, FAM168A, B2M, ELF2, NFIA, ARL13B, ATP1B3, USP25, CMSS1,
BRAF, CDC73, SPIRE1, HYCC1, DST, DLG1, ANK2, SLC5A3, ZEB2, RCOR1, MLLT10, CAMKMT, PRR16, SUCO, BIRC6, BCLAF1, IGF2BP3, GSK3B, SYT1, PHF3, ACSL3, COA1, AKT3, DNAJC5, SEC63,
NPM1, RBM26, ZFAND3, MAPK8, CTNNA3, LPIN2, MAGI3, PNN, PHF21A, NAV3, NSMCE2, EIF3A, QTMAN, BNC2, IWS1, SATB2, ABCD3, COG5, FIGN, SMYD3, TENT4A, KTN1, SRPK2, LCOR, INPP4B,
PARD3B, PIAS2, FNIP1, BRWD1, TAF15, SMAD4, RBM28, TRPC4AP, NUMB, HNRNPA3, UBE2H, CNBP, KDM6A, JMJD1C, CELF1, PRRC2C, ZCCHC7, SPTY2D1, PLEKHM3, PPM1B, EFNA5, RDX, CEP192, XPO1, SREK1

Decreased expression (100):
- COL11A1 (collagen type XI alpha 1 chain)
- CDH6 (cadherin 6)
- PCDH9 (protocadherin 9)
- TMSB10 (thymosin beta 10)
- COL5A2 (collagen type V alpha 2 chain)
- GAPDH (glyceraldehyde-3-phosphate dehydrogenase)
- HSPA5 (heat shock protein family A (Hsp70) member 5)
- PCLO (piccolo presynaptic cytomatrix protein)
- HSP90B1 (heat shock protein 90 beta family member 1)
- ACTG1 (actin gamma 1)
- PABPC1 (poly(A) binding protein cytoplasmic 1)
- NTM (neurotrimin)
- CDH10 (cadherin 10)
- CTNNA2 (catenin alpha 2)
- PEG10 (paternally expressed 10)
- PHIP (PHIP subunit of CUL4-Ring ligase complex)
- AHNAK (AHNAK nucleoprotein)
- PDIA3 (protein disulfide isomerase family A member 3)
- RPS16 (ribosomal protein S16)
- H1-0 (H1.0 linker histone)
- TSC22D2 (TSC22 domain family member 2)
- ATP5F1B (ATP synthase F1 subunit beta)
- ZC3HAV1 (zinc finger CCCH-type containing, antiviral 1)
- ADGRL2 (adhesion G protein-coupled receptor L2)
- LOC102724023 (glutamine amidotransferase class 1 domain containing 3B)
- P4HA1 (prolyl 4-hydroxylase subunit alpha 1)
- MARCKS (myristoylated alanine rich protein kinase C substrate)
- COL1A2 (collagen type I alpha 2 chain)
- RPS8 (ribosomal protein S8)
- TOP2A (DNA topoisomerase II alpha)
- MDK (midkine)
- GNAS (GNAS complex locus)
- SOX2 (SRY-box transcription factor 2)
- LAMC1 (laminin subunit gamma 1)
- RPS27A (ribosomal protein S27a)
- SFRP4 (secreted frizzled related protein 4)
- ZFP36L1 (ZFP36 like 1 zinc finger CCCH-type)
- CADM2 (cell adhesion molecule 2)
- EEF1A1 (eukaryotic translation elongation factor 1 alpha 1)
- KDM5B (lysine demethylase 5B)
- SLIT2 (slit guidance ligand 2)
- BAZ2A (bromodomain adjacent to zinc finger domain 2A)
- RPLP1 (ribosomal protein lateral stalk subunit P1)
- POLR2A (RNA polymerase II subunit A)
- WNK1 (WNK lysine deficient protein kinase 1)
- COL3A1 (collagen type III alpha 1 chain)
- EMP1 (epithelial membrane protein 1)
- THBS1 (thrombospondin 1)
- ENO1 (enolase 1)
- MAP1LC3B (microtubule associated protein 1 light chain 3 beta)
- CENPF (centromere protein F)
- NUCKS1 (nuclear casein kinase and cyclin dependent kinase substrate 1)
- LDHA (lactate dehydrogenase A)
- PRELID2 (PRELI domain containing 2)
- HCN1 (hyperpolarization activated cyclic nucleotide gated potassium channel 1)
- FOXG1 (forkhead box G1)
- VIM (vimentin)
- DYNC2H1 (dynein cytoplasmic 2 heavy chain 1)
- RNF213 (ring finger protein 213)
- CITED2 (Cbp/p300 interacting transactivator with ED-rich tail 2)
- YWHAE (tyrosine 3-monooxygenase/tryptophan 5-monooxygenase activation protein epsilon)
- MKI67 (marker of proliferation Ki-67)
- CAVIN1 (caveolae associated protein 1)
- RPLP0 (ribosomal protein lateral stalk subunit P0)
- NPAS3 (neuronal PAS domain protein 3)
- KHDRBS1 (KH RNA binding domain containing, signal transduction associated 1)
- FTL (ferritin light chain)
- NSD2 (nuclear receptor binding SET domain protein 2)
- SLC30A8 (solute carrier family 30 member 8)
- POTEF (POTE ankyrin domain family member F)
- EIF4G2 (eukaryotic translation initiation factor 4 gamma 2)
- HNRNPU (heterogeneous nuclear ribonucleoprotein U)
- RPS6 (ribosomal protein S6)
- POU3F2 (POU class 3 homeobox 2)
- RBM39 (RNA binding motif protein 39)
- FST (follistatin)
- DENND5B (DENN domain containing 5B)
- WSB1 (WD repeat and SOCS box containing 1)
- IRF2BP2 (interferon regulatory factor 2 binding protein 2)
- DYNC1H1 (dynein cytoplasmic 1 heavy chain 1)
- RPL28 (ribosomal protein L28)
- YWHAZ (tyrosine 3-monooxygenase/tryptophan 5-monooxygenase activation protein zeta)
- GSE1 (Gse1 coiled-coil protein)
- WASF2 (WASP family member 2)
- RPN2 (ribophorin II)
- RAD51B (RAD51 paralog B)
- RAB31 (RAB31, member RAS oncogene family)
- PFN1 (profilin 1)
- SMURF2 (SMAD specific E3 ubiquitin protein ligase 2)
- MARCHF6 (membrane associated ring-CH-type finger 6)
- NFKBIA (NFKB inhibitor alpha)
- ID2 (inhibitor of DNA binding 2)
- PPP3CA (protein phosphatase 3 catalytic subunit alpha)
- RPL30 (ribosomal protein L30)
- PPP4R3B (protein phosphatase 4 regulatory subunit 3B)
- SERF2 (small EDRK-rich factor 2)
- NBAS (NBAS subunit of NRZ tethering complex)
- EIF4G3 (eukaryotic translation initiation factor 4 gamma 3)
- BRDT (bromodomain testis associated)
- HECTD1 (HECT domain E3 ubiquitin protein ligase 1)
